Set: CPC006 RKO 6H-parthenolide-20.0
Species: Homo sapiens
Database: Enrichr library LINCS L1000 Chem Pert
Set type: genes differentially expressed after treatment with a drug or compound
Resource: https://clue.io/

Up-regulated or higher (88):
ZXDB, HUNK, DYNC1LI2, NRIP1, PUS7L, LAG3, LRP3, OGFRL1, ITM2B, BRD3OS, C11orf71, LEPR, ATP2A3, TANC2, PPP1R7, HAVCR1, CEP104, NRIP3, ODR4, LAMP2, PPFIBP2, ITGA2, ST8SIA3, NUP210, APEH,
INPP4A, ADRB2, PTMA, KLHL26, HSD17B10, PAGR1, EN1, AURKA, KIAA0509, PRCP, OGT, PATJ, CCND2, WASHC3, DTX2, CCKBR, ANK2, ADRA2B, ZXDC, TJAP1, CCDC59, ARID1A, DTNA, MIA2, HNRNPA3,
BNC2, NRTN, PRNP, ARL6IP1, CAPN10, RTN3, CLCNKB, UTP14A, ZNF83, NRXN2, EI24, ID4, HUS1, ARHGAP35, LMF2, NEU2, ITGBL1, ECD, ARHGAP33, LILRB3, GNA15, TM9SF1, AGR2, ITPR1, NOX4,
DRAP1, ZWINT, SPR, TM4SF1, TALDO1, MPP3, ZNF407, NPY, OR1D2, JUN, NOX5, KCND3, BTK

Down-regulated or lower (61):
- ABCA2 (ATP binding cassette subfamily A member 2)
- ABCA5 (ATP binding cassette subfamily A member 5)
- ABCA6 (ATP binding cassette subfamily A member 6)
- AHNAK (AHNAK nucleoprotein)
- AKT3 (AKT serine/threonine kinase 3)
- APOC4 (apolipoprotein C4)
- AQP1 (aquaporin 1 (Colton blood group))
- ARHGAP25 (Rho GTPase activating protein 25)
- ASF1B (anti-silencing function 1B histone chaperone)
- ASGR2 (asialoglycoprotein receptor 2)
- ATF6 (activating transcription factor 6)
- ATP2B2 (ATPase plasma membrane Ca2+ transporting 2)
- BIN1 (bridging integrator 1)
- BRCA2 (BRCA2 DNA repair associated)
- BRD4 (bromodomain containing 4)
- CALM1 (calmodulin 1)
- CD84 (CD84 molecule)
- CDK6 (cyclin dependent kinase 6)
- CEACAM5 (CEA cell adhesion molecule 5)
- CEP83 (centrosomal protein 83)
- CIB2 (calcium and integrin binding family member 2)
- CNNM1 (cyclin and CBS domain divalent metal cation transport mediator 1)
- CPNE6 (copine 6)
- CREB1 (cAMP responsive element binding protein 1)
- CROCC (ciliary rootlet coiled-coil, rootletin)
- DDX10 (DEAD-box helicase 10)
- DEPDC5 (DEP domain containing 5, GATOR1 subcomplex subunit)
- DHRS9 (dehydrogenase/reductase 9)
- DNPH1 (2'-deoxynucleoside 5'-phosphate N-hydrolase 1)
- DPY19L2P2 (DPY19L2 pseudogene 2)
- DSG2 (desmoglein 2)
- DYNC2LI1 (dynein cytoplasmic 2 light intermediate chain 1)
- EEF1D (eukaryotic translation elongation factor 1 delta)
- EIF4E2 (eukaryotic translation initiation factor 4E family member 2)
- EIF5B (eukaryotic translation initiation factor 5B)
- ELAVL1 (ELAV like RNA binding protein 1)
- ETHE1 (ETHE1 persulfide dioxygenase)
- EVA1B (eva-1 homolog B)
- FAM149B1 (family with sequence similarity 149 member B1)
- GOLPH3L (golgi phosphoprotein 3 like)
- GYS1 (glycogen synthase 1)
- HCG4 (HLA complex group 4)
- HDLBP (high density lipoprotein binding protein)
- HGF (hepatocyte growth factor)
- HSD17B12 (hydroxysteroid 17-beta dehydrogenase 12)
- HTRA1 (HtrA serine peptidase 1)
- INPP1 (inositol polyphosphate-1-phosphatase)
- KNOP1 (lysine rich nucleolar protein 1)
- LINC00574 (long independently transcribed non-coding RNA 574)
- LINC01565 (long independently transcribed non-coding RNA 1565)
- MAP7 (microtubule associated protein 7)
- R3HDM4 (R3H domain containing 4)
- RHOV (ras homolog family member V)
- SH3BP5 (SH3 domain binding protein 5)
- SKP1 (S-phase kinase associated protein 1)
- TBC1D9B (TBC1 domain family member 9B)
- YJU2 (YJU2 splicing factor homolog)
- ZSCAN12 (zinc finger and SCAN domain containing 12)
- ZSCAN16 (zinc finger and SCAN domain containing 16)
- ZYX (zyxin)
- ZZEF1 (zinc finger ZZ-type and EF-hand domain containing 1)
